Gene list: CPC014 HT29 6H-BRD-K75081836-10.0
Species: Homo sapiens
Database: Enrichr library LINCS L1000 Chem Pert
Set type: genes differentially expressed after treatment with a drug or compound
Resource: https://clue.io/

Up-regulated or higher (126):
- ACKR4 (atypical chemokine receptor 4)
- ACSF2 (acyl-CoA synthetase family member 2)
- ADAM23 (ADAM metallopeptidase domain 23)
- ADH5 (alcohol dehydrogenase 5 (class III), chi polypeptide)
- AIRIM (AFG2 interacting ribosome maturation factor)
- AKAP1 (A-kinase anchoring protein 1)
- AKAP10 (A-kinase anchoring protein 10)
- ALDH7A1 (aldehyde dehydrogenase 7 family member A1)
- AMT (aminomethyltransferase)
- ANGPTL4 (angiopoietin like 4)
- APAF1 (apoptotic peptidase activating factor 1)
- APBA1 (amyloid beta precursor protein binding family A member 1)
- APBB2 (amyloid beta precursor protein binding family B member 2)
- APOE (apolipoprotein E)
- ARHGAP28 (Rho GTPase activating protein 28)
- ARIH1 (ariadne RBR E3 ubiquitin protein ligase 1)
- ARPP19 (cAMP regulated phosphoprotein 19)
- ASCC3 (activating signal cointegrator 1 complex subunit 3)
- ATF4 (activating transcription factor 4)
- ATP6V0A1 (ATPase H+ transporting V0 subunit a1)
- ATP6V1D (ATPase H+ transporting V1 subunit D)
- ATP6V1G1 (ATPase H+ transporting V1 subunit G1)
- ATXN2L (ataxin 2 like)
- AVEN (apoptosis and caspase activation inhibitor)
- BAP1 (BRCA1 associated deubiquitinase 1)
- BAX (BCL2 associated X, apoptosis regulator)
- BEST2 (bestrophin 2)
- BMP10 (bone morphogenetic protein 10)
- BNIP3 (BCL2 interacting protein 3)
- C10orf95 (chromosome 10 open reading frame 95)
- C11orf71 (chromosome 11 open reading frame 71)
- C1orf35 (chromosome 1 open reading frame 35)
- CA12 (carbonic anhydrase 12)
- CA5BP1 (carbonic anhydrase 5B pseudogene 1)
- CAPN9 (calpain 9)
- CASQ2 (calsequestrin 2)
- CCDC144A (coiled-coil domain containing 144A)
- CCNA1 (cyclin A1)
- CDKL3 (cyclin dependent kinase like 3)
- CDKN2A (cyclin dependent kinase inhibitor 2A)
- CDKN2D (cyclin dependent kinase inhibitor 2D)
- CDO1 (cysteine dioxygenase type 1)
- CEP68 (centrosomal protein 68)
- CEP72 (centrosomal protein 72)
- CLDN15 (claudin 15)
- CLEC16A (C-type lectin domain containing 16A)
- CLU (clusterin)
- COL18A1 (collagen type XVIII alpha 1 chain)
- COPS8 (COP9 signalosome subunit 8)
- CPN2 (carboxypeptidase N subunit 2)
- CPNE6 (copine 6)
- CRH (corticotropin releasing hormone)
- CRISP1 (cysteine rich secretory protein 1)
- CTNNA1 (catenin alpha 1)
- CXCL10 (C-X-C motif chemokine ligand 10)
- CXCL11 (C-X-C motif chemokine ligand 11)
- CYP51A1 (cytochrome P450 family 51 subfamily A member 1)
- DCLK1 (doublecortin like kinase 1)
- DECR2 (2,4-dienoyl-CoA reductase 2)
- DHRS12 (dehydrogenase/reductase 12)
- DMTN (dematin actin binding protein)
- DMWD (DM1 locus, WD repeat containing)
- DNAH3 (dynein axonemal heavy chain 3)
- DNASE1L3 (deoxyribonuclease 1L3)
- DSG2 (desmoglein 2)
- DST (dystonin)
- DTX2 (deltex E3 ubiquitin ligase 2)
- ENSA (endosulfine alpha)
- EPOR (erythropoietin receptor)
- EPS8L1 (EPS8 signaling adaptor L1)
- ETV2 (ETS variant transcription factor 2)
- FAM182B (family with sequence similarity 182 member B)
- FBXO24 (F-box protein 24)
- FOXC2 (forkhead box C2)
- FZD9 (frizzled class receptor 9)
- GADD45A (growth arrest and DNA damage inducible alpha)
- GALC (galactosylceramidase)
- GHR (growth hormone receptor)
- GNAI3 (G protein subunit alpha i3)
- GNAQ (G protein subunit alpha q)
- GNAT1 (G protein subunit alpha transducin 1)
- GRK6 (G protein-coupled receptor kinase 6)
- GRM1 (glutamate metabotropic receptor 1)
- H2AX (H2A.X variant histone)
- HAUS7 (HAUS augmin like complex subunit 7)
- HERC6 (HECT and RLD domain containing E3 ubiquitin protein ligase family member 6)
- HMOX2 (heme oxygenase 2)
- HSPA1L (heat shock protein family A (Hsp70) member 1 like)
- HSPH1 (heat shock protein family H (Hsp110) member 1)
- HTR5A (5-hydroxytryptamine receptor 5A)
- IFNGR1 (interferon gamma receptor 1)
- IGHM (immunoglobulin heavy constant mu)
- IKBKB (inhibitor of nuclear factor kappa B kinase subunit beta)
- ISOC1 (isochorismatase domain containing 1)
- KAT2B (lysine acetyltransferase 2B)
- KCNAB1 (potassium voltage-gated channel subfamily A regulatory beta subunit 1)
- KIF18A (kinesin family member 18A)
- KIT (KIT proto-oncogene, receptor tyrosine kinase)
- KYAT3 (kynurenine aminotransferase 3)
- LOC220594
- MAP3K4 (mitogen-activated protein kinase kinase kinase 4)
- MIA2 (MIA SH3 domain ER export factor 2)
- MICOS10P1 (MICOS10 pseudogene 1)
- MZF1 (myeloid zinc finger 1)
- NFIB (nuclear factor I B)
- NRXN2 (neurexin 2)
- NSG2 (neuronal vesicle trafficking associated 2)
- PLPBP (pyridoxal phosphate binding protein)
- PLS1 (plastin 1)
- POGLUT2 (protein O-glucosyltransferase 2)
- PPIB (peptidylprolyl isomerase B)
- PPIG (peptidylprolyl isomerase G)
- PRCP (prolylcarboxypeptidase)
- PROS1 (protein S)
- PSMD13 (proteasome 26S subunit, non-ATPase 13)
- RASA1 (RAS p21 protein activator 1)
- RETREG2 (reticulophagy regulator family member 2)
- SDHAF3 (succinate dehydrogenase complex assembly factor 3)
- SLC14A2 (solute carrier family 14 member 2)
- TAF9B (TATA-box binding protein associated factor 9b)
- TEF (TEF transcription factor, PAR bZIP family member)
- TRIM2 (tripartite motif containing 2)
- ZNF410 (zinc finger protein 410)
- ZNF586 (zinc finger protein 586)
- ZNF593 (zinc finger protein 593)
- ZSCAN32 (zinc finger and SCAN domain containing 32)

Down-regulated or lower (84):
- TCERG1 (transcription elongation regulator 1)
- CISD1 (CDGSH iron sulfur domain 1)
- ATXN7L1 (ataxin 7 like 1)
- AASDHPPT (aminoadipate-semialdehyde dehydrogenase-phosphopantetheinyl transferase)
- CLDN7 (claudin 7)
- HSD17B11 (hydroxysteroid 17-beta dehydrogenase 11)
- CAV2 (caveolin 2)
- CDX1 (caudal type homeobox 1)
- BTN3A3 (butyrophilin subfamily 3 member A3)
- FHL2 (four and a half LIM domains 2)
- CSPG5 (chondroitin sulfate proteoglycan 5)
- CDK5RAP3 (CDK5 regulatory subunit associated protein 3)
- CTRL (chymotrypsin like)
- SH3BP5 (SH3 domain binding protein 5)
- SOX11 (SRY-box transcription factor 11)
- CROCC (ciliary rootlet coiled-coil, rootletin)
- CLIP1 (CAP-Gly domain containing linker protein 1)
- EPHA3 (EPH receptor A3)
- GPR137 (G protein-coupled receptor 137)
- CRTC3 (CREB regulated transcription coactivator 3)
- BHLHE41 (basic helix-loop-helix family member e41)
- JPT2 (Jupiter microtubule associated homolog 2)
- FGA (fibrinogen alpha chain)
- ADM (adrenomedullin)
- FHL1 (four and a half LIM domains 1)
- CTRB2 (chymotrypsinogen B2)
- BECN1 (beclin 1)
- GHITM (growth hormone inducible transmembrane protein)
- CD244 (CD244 molecule)
- PGRMC1 (progesterone receptor membrane component 1)
- DPP6 (dipeptidyl peptidase like 6)
- BBS9 (Bardet-Biedl syndrome 9)
- ZNF787 (zinc finger protein 787)
- FKBP1A (FKBP prolyl isomerase 1A)
- ZNHIT6 (zinc finger HIT-type containing 6)
- NUSAP1 (nucleolar and spindle associated protein 1)
- METRN (meteorin, glial cell differentiation regulator)
- CSN2 (casein beta)
- DPH5 (diphthamide biosynthesis 5)
- ARHGAP25 (Rho GTPase activating protein 25)
- ARID5B (AT-rich interaction domain 5B)
- ZNHIT3 (zinc finger HIT-type containing 3)
- TSPAN3 (tetraspanin 3)
- MYO1F (myosin IF)
- CHN2 (chimerin 2)
- DKK3 (dickkopf Wnt signaling pathway inhibitor 3)
- STAT5B (signal transducer and activator of transcription 5B)
- DDIT4 (DNA damage inducible transcript 4)
- CASP3 (caspase 3)
- HFE (homeostatic iron regulator)
- CSNK1A1 (casein kinase 1 alpha 1)
- KHDC4 (KH domain containing 4, pre-mRNA splicing factor)
- CMKLR1 (chemerin chemokine-like receptor 1)
- HLA-DRA (major histocompatibility complex, class II, DR alpha)
- DAXX (death domain associated protein)
- BAHCC1 (BAH domain and coiled-coil containing 1)
- LRRC15 (leucine rich repeat containing 15)
- ARID4B (AT-rich interaction domain 4B)
- JMJD6 (jumonji domain containing 6, arginine demethylase and lysine hydroxylase)
- VCAN (versican)
- ZNF79 (zinc finger protein 79)
- CACNA1I (calcium voltage-gated channel subunit alpha1 I)
- COX5B (cytochrome c oxidase subunit 5B)
- ASGR1 (asialoglycoprotein receptor 1)
- CADM4 (cell adhesion molecule 4)
- TMCO1 (transmembrane and coiled-coil domains 1)
- SMNDC1 (survival motor neuron domain containing 1)
- CASK (calcium/calmodulin dependent serine protein kinase)
- FXYD7 (FXYD domain containing ion transport regulator 7)
- TUBB6 (tubulin beta 6 class V)
- DMAC2L (distal membrane arm assembly component 2 like)
- BEX4 (brain expressed X-linked 4)
- EXOSC4 (exosome component 4)
- KRT4 (keratin 4)
- AKR7A3 (aldo-keto reductase family 7 member A3)
- DCAF8 (DDB1 and CUL4 associated factor 8)
- DNM2 (dynamin 2)
- AKR1C1 (aldo-keto reductase family 1 member C1)
- PRR15L (proline rich 15 like)
- CD6 (CD6 molecule)
- CUL9 (cullin 9)
- CAMK2B (calcium/calmodulin dependent protein kinase II beta)
- IFNA2 (interferon alpha 2)
- CEP57 (centrosomal protein 57)
